Set: Roxadustat_SNU-423
Species: Homo sapiens
Database: Harmonizome dataset Tahoe Therapeutics Tahoe 100M Perturbation Atlas
Description: Roxadustat perturbation in SNU-423 cell line (Tahoe Therapeutics)
Set type: drug perturbation
Association: gene-drug perturbation associations by differential expression of gene following drug perturbation
Measurement: gene expression by RNA-seq

Increased expression (100):
- SOD2 (superoxide dismutase 2)
- GAPDH (glyceraldehyde-3-phosphate dehydrogenase)
- PGK1 (phosphoglycerate kinase 1)
- NAV2 (neuron navigator 2)
- MYH9 (myosin heavy chain 9)
- TRIO (trio Rho guanine nucleotide exchange factor)
- MARCKS (myristoylated alanine rich protein kinase C substrate)
- FNDC3B (fibronectin type III domain containing 3B)
- AHNAK (AHNAK nucleoprotein)
- AKAP12 (A-kinase anchoring protein 12)
- ARRDC3 (arrestin domain containing 3)
- CADM1 (cell adhesion molecule 1)
- PLOD2 (procollagen-lysine,2-oxoglutarate 5-dioxygenase 2)
- LDHA (lactate dehydrogenase A)
- FRMD4A (FERM domain containing 4A)
- NAMPT (nicotinamide phosphoribosyltransferase)
- ENO1 (enolase 1)
- ADM (adrenomedullin)
- ELL2 (elongation factor for RNA polymerase II 2)
- NDRG1 (N-myc downstream regulated 1)
- SPTBN1 (spectrin beta, non-erythrocytic 1)
- UGCG (UDP-glucose ceramide glucosyltransferase)
- KDM3A (lysine demethylase 3A)
- UBC (ubiquitin C)
- FN1 (fibronectin 1)
- FMNL2 (formin like 2)
- PLIN2 (perilipin 2)
- MYOF (myoferlin)
- ATP13A3 (ATPase 13A3)
- PDE10A (phosphodiesterase 10A)
- LRRFIP1 (LRR binding FLII interacting protein 1)
- PRELID2 (PRELI domain containing 2)
- NUCKS1 (nuclear casein kinase and cyclin dependent kinase substrate 1)
- LOXL2 (lysyl oxidase like 2)
- P4HA1 (prolyl 4-hydroxylase subunit alpha 1)
- SMAD3 (SMAD family member 3)
- ERRFI1 (ERBB receptor feedback inhibitor 1)
- ICAM1 (intercellular adhesion molecule 1)
- MXI1 (MAX interactor 1, dimerization protein)
- DST (dystonin)
- ANLN (anillin, actin binding protein)
- HELZ (helicase with zinc finger)
- ANXA2 (annexin A2)
- RB1CC1 (RB1 inducible coiled-coil 1)
- EIF4A1 (eukaryotic translation initiation factor 4A1)
- ZFP36L1 (ZFP36 like 1 zinc finger CCCH-type)
- APP (amyloid beta precursor protein)
- RAI1 (retinoic acid induced 1)
- WDR45B (WD repeat domain 45B)
- KTN1 (kinectin 1)
- WTAP (WT1 associated protein)
- SQSTM1 (sequestosome 1)
- MKI67 (marker of proliferation Ki-67)
- ETS1 (ETS proto-oncogene 1, transcription factor)
- PCBP2 (poly(rC) binding protein 2)
- RUNX1 (RUNX family transcription factor 1)
- HLA-B (major histocompatibility complex, class I, B)
- CD109 (CD109 molecule)
- AGAP1 (ArfGAP with GTPase domain, ankyrin repeat and PH domain 1)
- HNRNPA2B1 (heterogeneous nuclear ribonucleoprotein A2/B1)
- OGA (O-GlcNAcase)
- EIF1 (eukaryotic translation initiation factor 1)
- ERO1A (endoplasmic reticulum oxidoreductase 1 alpha)
- HSP90AA1 (heat shock protein 90 alpha family class A member 1)
- TNS3 (tensin 3)
- BNIP3 (BCL2 interacting protein 3)
- P4HA2 (prolyl 4-hydroxylase subunit alpha 2)
- PABPC1 (poly(A) binding protein cytoplasmic 1)
- EEF2 (eukaryotic translation elongation factor 2)
- AMPD3 (adenosine monophosphate deaminase 3)
- ESYT2 (extended synaptotagmin 2)
- IGFN1 (immunoglobulin like and fibronectin type III domain containing 1)
- FLNB (filamin B)
- SNX9 (sorting nexin 9)
- SCD (stearoyl-CoA desaturase)
- HLA-E (major histocompatibility complex, class I, E)
- HSP90AB1 (heat shock protein 90 alpha family class B member 1)
- NGLY1 (N-glycanase 1)
- ARFGEF3 (ARFGEF family member 3)
- PKM (pyruvate kinase M1/2)
- FHIP1A (FHF complex subunit HOOK interacting protein 1A)
- FOXO3 (forkhead box O3)
- DYNC1H1 (dynein cytoplasmic 1 heavy chain 1)
- TOP2A (DNA topoisomerase II alpha)
- FLOT1 (flotillin 1)
- LOX (lysyl oxidase)
- FRMPD4 (FERM and PDZ domain containing 4)
- STC1 (stanniocalcin 1)
- KIF13A (kinesin family member 13A)
- B2M (beta-2-microglobulin)
- RBMS3 (RNA binding motif single stranded interacting protein 3)
- SEPTIN9 (septin 9)
- COL1A2 (collagen type I alpha 2 chain)
- PFKP (phosphofructokinase, platelet)
- KLF6 (KLF transcription factor 6)
- PTPRJ (protein tyrosine phosphatase receptor type J)
- EGLN1 (egl-9 family hypoxia inducible factor 1)
- BTAF1 (B-TFIID TATA-box binding protein associated factor 1)
- YWHAZ (tyrosine 3-monooxygenase/tryptophan 5-monooxygenase activation protein zeta)
- CENPF (centromere protein F)

Decreased expression (100):
GLIS3, BICC1, RPS12, RPS3, SPARC, ZSWIM6, RPL37A, TMSB4X, IGFBP3, ATRX, ZBTB20, MAGI2, IQCJ-SCHIP1, VCL, SOX5, RPS8, EDIL3, VEGFA, KYNU, DPYD, RAI14, NF1, EHBP1, RPL36A, CTSD,
DCBLD2, RPS16, CD44, FTH1, EEF1G, CDKAL1, RPL5, TFPI, ACSL4, MAGED1, HDAC8, ANKRD28, RPLP2, CDK13, TPT1, TGFBI, TRIM55, VCAN, CNTN6, NRP1, ATG7, EGR1, SEC23IP, IGFBP7, ZMYND8,
NABP1, AHI1, TCEAL9, CASK, TNRC6B, SRGN, SLC38A2, SPIDR, ANKS1B, STXBP5, PRKG1, RPL36, ARPC2, PTPRK, ZCCHC7, SAMD3, EFCAB13, TMSB10, PTPN12, TRIP12, HS2ST1, BAZ2B, RPL31, CLMP, ARID4A,
HMGA2, DNAJC13, BOD1L1, MBD5, RPL35A, SENP5, PIK3CA, TPM1, ZC3H12B, IFIT1, WASF1, FBXL2, NDUFAF2, USP15, GLIPR1, TRPC1, RPL27, ARFGAP3, TOX2, FAM114A1, DNAAF9, TTC17, LGALS3BP, CEBPB, APPBP2
